Organism: Homo sapiens
Source: Harmonizome dataset CM4AI KOLF21J CRISPRi Gene Perturbation Atlas
Set type: gene perturbation
Association: gene-gene perturbation associations by differential expression of gene A following perturbation of gene B
Measurement: gene expression by RNA-seq

Increased expression (276):
WDR38, LRRTM2, MAGEA2, TMEM151A, GPR151, MYBPC1, OR2AG1, HBA1, KCNJ9, DSG3, SLC22A13, LILRB5, TNC, LIPH, ROBO4, PRB2, SLC22A11, WEE2, MS4A6E, TMPRSS11A, ELF4, ZNF287, INHBC, PDE6C, SLC5A8,
TP73, GPR55, TNFSF13, FLI1, TAL2, MUC22, B3GNT4, DIO3, TAS2R19, MYO16, SULT6B1, MYO1A, HMX1, MPP4, MYL7, SLC22A9, NPB, LRRC61, FOXJ1, KCNRG, SUSD2, OXTR, PTGER1, NLRP10, RGPD4,
CD68, CD69, OR6A2, SOWAHB, IFI6, GMNC, ERAP2, PCDHB11, TMEM276-ZFTRAF1, PLPP4, CCDC163, CRACDL, CCDC198, LORICRIN, TCIM, MYOCOS, ASDURF, DERPC, STING1, GBP5, GBP6, ALKAL1, GSTT4, CIMIP4, SMIM42,
LRRC8C-DT, C17orf114, NOTCH2NLB, SPMIP3, C17orf113, MDFIC2, H3C13, H4C11, STPG3, TMEM225B, NHLH2, ADPRHL1, GPR35, BEST3, PLEK2, PGLYRP1, S100B, CCR9, GJD3, FAM186A, HSPB6, MIP, ARHGAP9, OLAH, AKR1D1,
DYNAP, LY6H, MYH1, RHCE, TBC1D3L, SLC1A7, TMPRSS6, PIRT, SRPK3, MYEOV, TMEM196, XKRX, RASD1, CMKLR1, IRF7, BMX, RAD21L1, LGALS12, RIBC2, ZNF703, KCNA6, DNAH12, CCNI2, ZNF541, EFCAB3,
TIGD3, ARHGAP24, KCTD19, PCDH20, APOH, OPTC, OSR1, C8G, TFAP2D, MYF5, CCL24, TMEM132E, NOTCH4, SCT, PLET1, GDPD4, LMOD3, PCDH19, ACSBG2, P2RX2, NT5DC4, CRYBA4, ARL13A, SLC31A2, CHRNA6,
ANKFN1, SIGLEC15, UBXN11, INCA1, SERINC4, NIPAL4, SH2D4B, PAGE4, NR5A1, DEFA6, HSD17B1, GABRR1, ITGB7, IFNK, CHIA, PRAP1, IL32, IL33, BCAS1, AOC1, C5orf46, COL5A3, TEX29, GREM1, BPIFC,
ZNF319, SFTA2, SLC17A6, PSMA8, STRC, ABCG8, CLCNKB, APOL6, WNT4, PTPN7, CCNA1, LMX1B, PLA2G4D, RIBC1, BATF2, AURKC, PPP1R27, TBC1D26, NOC2L, VCAM1, GH1, MST1, MEIG1, NRSN1, LRRC3B,
HSD17B3, PCDHA13, LRRTM1, SPMIP2, ASB7, NCMAP, ARMC12, RPUSD1, RAB11FIP3, RHD, SOX10, COPS5, RAD21, SNX5, CHD7, GLDN, FAT3, PRKCH, CYRIA, TMTC3, ZNF845, SLX4IP, KLHDC3, ZBTB21, C3orf49,
H2BK1, RHOV, LRRC39, CCDC82, RTL8B, COPB1, BZW2, RNF26, SWAP70, SNX24, GRID2, SPDYA, KCND3, GPR87, ZNF273, SPDYE6, ZNF700, FMN2, TMEM158, UCKL1, HPS3, ALDH1A2, TMT1B, SPOCD1, PCSK1,
NCR3LG1, CACNG4, PCDHGB7, NPPC, ZNF837, HS3ST4, MAPK12, DALRD3, USP20, PPP2R2B, SEC61A2, P2RY1, CSK, LNX2, RTL6, IGDCC4, MEIS3, SPAG16, TUBD1, LRRC14, SENP3, LSAMP, SNU13, CDS2, INO80D,
FRAS1

Decreased expression (126):
LEFTY1 EFEMP2 RHBG C5AR1 IL4I1 COL7A1 PTPRH KPNA7 STAR PAG1 FAM167B OR2A14 ZNF773 CD101 KCNJ2 LCN10 PTK6 MMP21 KISS1R TNFAIP3 ITIH4 SERF1A CLCF1 CCDC85A SCNN1G
COL8A2 IDNK DCLK3 IL21R DRD4 PLEKHN1 IGSF9 CFAP61 AANAT ADGRG3 TFF3 MAOA NBPF15 TAPBPL XK C5 IL20RB CCDC175 CCDC170 PAK5 ADAM12 SPDYE17 TMEM61 ZNF408 THYN1
IRF1 ALG2 MSANTD3 ZNF8 SLC25A38 PDZD8 IL13RA1 PCCA MREG HADHA DYNC1LI1 SERINC1 KCNIP2 FHL3 SLC9A5 PCSK2 USP2 BNIPL FAM163B FANK1 GMPPB MAPKAPK3 NDST2 POLD2 IFI27
HMCES ADAT1 TUBA1A SH3GL3 TMEM69 EXOSC2 COG4 HAPSTR1 INTU MAP3K15 THUMPD2 SLCO4A1 MRAP2 PHF1 PABPN1 SKIDA1 KCNK12 SYT3 DAPK1 RPL38 AK2 PDGFRA ADCY8 LSS SLC38A2
GADD45GIP1 MVK DMPK YIPF6 UBQLN1 USP42 MIA2 IFFO1 TRMT10C ADAMTS7 ESF1 ZMYM6 SFI1 RAB3IP PER3 ELOA CENPX BRD9 PARP11 HNMT MGST2 CEP72 EXOC1 ERBB4 STK35
TNFRSF1A

Gene list: CSNK1E
casein kinase 1, epsilon. The protein encoded by this gene is a serine/threonine protein kinase and a member of the casein kinase I protein family, whose members have been implicated in the control of cytoplasmic and nuclear processes, including DNA replication and repair. The encoded protein is found in the cytoplasm as a monomer and can phosphorylate a variety of proteins, including itself. This protein has been shown to phosphorylate period, a circadian rhythm protein. Two transcript variants encoding the same protein have been found for this gene. [provided by RefSeq, Feb 2014] (NCBI Entrez Gene Database, 1454)
